Hexanucleotide Reproduces Foci Dipeptide GSE74973 1
Mus musculus, Enrichr library RNAseq Automatic GEO Signatures Mouse

Study: GSE74973
Set type: genes differentially expressed between conditions of a GEO RNA-seq study

Up-regulated or higher (248):
1700129C05Rik, 1810009A15Rik, 1810049J17Rik, 4930578G10Rik, 4931414P19Rik, A930018M24Rik, Abcc3, Acot13, Adora2b, Adra1b, Afap1l1, Afap1l2, Agpat2, Ajm1, Amigo3, Ankrd23, Anxa11, Ap1m1, Ap2m1-ps, Arf1, Arhgap25, Armc2, Asb6, Atmin, B3gat1,
Begain, Bex3, Bin1, Bmal1, Boc, Cacna1s, Catsperz, Ccl19, Ccl21a, Ccl21d, Ccl27al, Cd72, Cdc25b, Cdc37, Cfap263, Chst1, Cntfr, Col8a1, Cplx1, Cpne6, Crybb1, Csnk1g2, Cspg4, CT868723.1, Cx3cl1,
Cyp4b1, Dcaf5, Dgkz, Dmrta2, Dmtn, Dnah6, Dnajc21, Dusp8, Dync2i1, Eeig1, Egln1, Eno1, Ephb1, Ephb6, Etv5, Evc2, Fam50a, Fbxo43, Fgf23, Fth1, Ftl1-ps1, Ftl2-ps, Gadd45a, Galnt9, Glt8d2,
Glyctk, Gm10052, Gm10288, Gm10600, GM10931, Gm11478, Gm11839, Gm11855, Gm12176, Gm12749, Gm13301, Gm13302, Gm13331, Gm14270, Gm14382, Gm17081, Gm20878, Gm2163, Gm26712, Gm3002, Gm3375, Gm3629, Gm3883, Gm42642, Gm44503,
Gm5859, Gm5912, Gm6356, Gm7276, Gm7887, Gm9903, Gnb2, Gpr141b, Gpr150, Grhpr, H2-Ob, Hba-a1, Hba-a2, Hcfc1, Hey1, Hic2, Hkdc1, Hmg20a, Hr, Hsd3b7, Hspb3, Hyou1, Ift172, Igflr1, Igfn1,
Il17ra, Il34, Impa2, Itprid1, Kctd1, Klhl33, Lamp5, Large1, Layn, Lct, Ldhb, Leo1, Lrrn2, Macroh2a2, Mast3, Melk, Mettl24, Mex3b, Mical2, Micos10, Mrps27, Msln, Myh6, Myl4, Myo18a,
Myom3, Ndufa11, Nelfe, Nfkbib, Nkx2-2, Nkx3-1, Nol12, Npdc1, Npnt, Nr2f1, Nthl1, Nuak1, Osbpl5, P2rx7, Pabpc1l2b, Palld, Pcdhga2, Pcdhgb6, Pcsk2, Phf24, Phlda1, Pip5k1c, Plau, Plb1, Plch2,
Pnpla2, Podnl1, Pou3f2, Prop1, Psmd3, Ptgfrn, Ptms, Ptprk, Ptpru, Rnf208, Robo3, RP23-220F20.2, Rpl30-ps9, Rpp40, Rps16-ps2, Rps29, Rtl8a, Rxrb, Scaf1, Sema7a, Sgsh, Sgsm2, Sh2b1, Shc2, Shc3,
Slamf1, Slc22a3, Slc2a5, Slc30a3, Slc6a16, Smlr1, Spata2l, Spata31f1a, Spata31f1b, Spata31f1d, Spata31f3, Spin2c, Sptbn2, Stx1a, Syna, Synj2, Tapbp, Tceal3, Tent5c, Thbs4, Thy1, Tkfc, Tmem121b, Tmem145, Tnc,
Tnfrsf13c, Tnfrsf8, Tns4, Trim8, Trmt112-ps2, Trpm4, Tshb, Tsks, Tsnax, Tspoap1, Txn2, Usp43, Vcp, Vegfb, Vps18, Wwc1, Zbtb18, Zbtb22, Zdhhc12, Zfp579, Zfp580, Zfpl1, Zfr2

Down-regulated or lower (249):
Kctd18, Ube2t, Swt1, Fas, Prpf39, Mlx, Prx, Gm4631, Tuba1c, Slc35a3, Trdmt1, AW551984, Stk33, Rpl7l1, Ifitm2, Ccnl1, Dnajc24, Zfp966, Thada, Tsen15, Gm3512, Dnaaf4, Npy2r, Zic3, BC067074,
Uchl4, Gm13517, Henmt1, Dqx1, Gm13370, Golt1b, Sgk1, Gvin1, Cfap418, Styx, Zfp968, Gm14443, Fkbp7, Tlr4, Calca, GM11518, Tenm3, Plce1, Uchl3, Igfbpl1, Gm12033, Bhlhe41, Gm11800, Gm2004, Gm10240,
Gm14393, Gm15470, Abcb4, Ypel5, Zfp1009, Gimap8, Usp40, Ppp1ccb, Plac9, Siah1a, Ranbp17, Psme4, Rragc, Gm14305, Lrrc75b, Gm14308, Magee2, C9orf72, Coq10b, Noct, Stk26, Sycp3, Tnfaip8l3, Il6st, Gm18537,
Prdm5, Slf1, 2210418O10Rik, Gm14295, Ccnb1, Gm21663, Bend7, 4930447C04Rik, Cnot7, Gm28042, Cyp4f16, Ms4a1, Efcab10, Ppwd1, Nlrp5-ps, Kcnip1, Rps2-ps11, Gm3636, Lhfpl3, Tiparp, Gm14296, Rpl23a-ps2, Cfap206, Gm3667, Slitrk4,
Sox11, S100a9, Ube2e3, Chdh, Zic1, Col5a2, Glis1, Spata22, Nnat, Zfp968-ps, Nr1h5, Rpl21-ps12, Pde3a, Gm12095, Zfp965, Siral2, Scn9a, Gm21451, Nup98, Wdhd1, Fbl-ps2, Edem1, Arhgef39, Thoc7, Gm7488,
Cep152, Gm13199, Soat1, Fmo1, Arl4a, Dbf4, Pgap1, Glmn, Gm14403, 1700066M21Rik, Slc39a12, Gnb4, Cntnap5c, Fbxo30, Lysmd3, Hells, H3c14, Proca1, Gm14410, Gabrg1, Trim12a, Mroh5, Mageb16, Atr, Apobec3,
Lsm7, Gm14391, Fam117a, Acp7, Hexb, Flt4, Zfp52, Fam107b, St8sia6, Rpl30, Gm14387, Cdh19, Degs1, Sfmbt2, Smyd1, Cd209c, Tsacc, Prorsd1, Gm14444, Hsd11b2, Pde6b, Zfp942, Folh1, Unc5cl, Zfp758,
Gm14419, Zfp820, Gm18484, Rpl34, Cnr2, Stac, Gm2639, Tfcp2, Gm13590, Lgi2, Kdm5a, Naa50, Slc35g1, Nup160, Gm4707, Psapl1, Ctnnal1, Mplkip, Htr2c, Etnppl, N4bp2, Clec1a, Ap1s2, Slc38a6, Eaf2,
GM21967, Gm6969, Ripor2, Rp2, Or2y7, Ltn1, Trp53inp1, Rhoq, Lix1l, Gpr34, Slc5a3, Pabpn1, Gm14401, Nod2, Hycc2, Gnpda2, Dhx15, Potefam3a, Gm14411, Nrg4, Mycl, Zfp944, Zfp973, Vcp-rs, Gm12346,
Gm14418, 4931429L15Rik, Mterf1b, Gm7452, Plpp2, Zfp1003, Syt9, Ap5m1, Ndst4, Gbp2, Gm14425, Gm13416, Or52b1, Zfp397, Gm2367, Lcor, Gm14416, Naa30, Gm14421, Gm14445, Tspan1, Lenep, Gm14399, Fut2b
